Organism: Homo sapiens
Source: Enrichr library L1000 Kinase and GPCR Perturbations
Set type: genes differentially expressed after knockdown, knockout, mutation or overexpression of the named gene
Resource: https://clue.io/

Up-regulated or higher (300):
A4GNT, AAK1, ACO2, ACVR1B, ADAMTS6, ADAP1, AIDA, ALG13, ANKRD13C-DT, ANKRD2, ANKRD6, ARC, ARHGAP32, ARHGAP6, ARHGEF15, ASCL3, ASIC2, ATAT1, ATG10, BBC3, BICRA, BPHL, BTN2A3P, C11orf58, C1QL1,
C2CD3, CACNA1G, CAMK2A, CAMTA2, CANX, CAPN10, CARF, CASP1, CASQ1, CAV3, CCDC198, CCDC33, CCDC87, CCNE2, CCS, CDC40, CDC45, CDYL, CEBPB, CEBPD, CELA2A, CERS6, CETN1, CFAP46, CHAF1B,
CHST10, CLDN14, CLN6, CMA1, CMKLR2, COL14A1, COL4A4, COX6A2, CRELD1, CRHR2, CRYAA, CRYBG2, DCHS2, DDN, DDX31, DENND6B, DGCR6L, DIS3, DLGAP4, DMC1, DNAH3, DND1, DOCK6, DTX3, DYRK1B,
EDEM3, EDN2, ELL, EMX1, EPPIN, ESR2, ETNPPL, EXOSC5, FADS3, FBXW4P1, FCGR1A, FDXR, FERRY3, FEZ2, FGF3, FLJ20712, FMO4, FMR1, FNDC3A, FOXH1, FOXJ1, FOXO1, FSCN2, GAD2, GBX1,
GFRA4, GLUD2, GPLD1, GPSM3, GPX5, GREB1, GUCY2F, H2AC11, HHLA1, HR44, HTR1F, IFNA1, IFNA2, IFNB1, IKBKB, IL13RA1, IL1A, IL22, INSL6, INTS3, INVS, IPO9, IQSEC1, ITIH3, ITIH4,
KAT2B, KATNIP, KCNA10, KCNK13, KIF3B, KIR2DL1, KIR2DL4, KIR2DS4, KRT19P2, KRTAP2-4, LAGE3, LCAT, LCOR, LEP, LMAN1, LMAN2, LOC100130741, LOC441204, LRRC23, MAGEC1, MAML1, MAP3K20, MAPK4, MAS1, MB,
MBNL2, MCHR1, MDM2, MEF2D, METTL4, MGC2889, MIA2, MIR600HG, MMP15, MORC2, MRM3, MTMR10, MTUS2, MUC6, MYBPC2, MYBPH, MYH13, MYH4, N4BP1, N4BP2L1, NBR2, NCAPH2, NEURL1, NFKB2, NIPBL,
NOX3, NPY4R, NSUN7, OBP2A, OPN1SW, OPRD1, OR10H3, OR11A1, OR12D3, OR1D2, OSBP, PAX4, PAXIP1, PCDH11Y, PDE1C, PDE7B, PDPK1, PGR, PHKG1, PHYHIP, PLEK, PLIN1, PLXNB2, PMFBP1, POM121,
POU2F1, PPBPP2, PPFIA2, PRAMEF12, PRB3, PRCP, PSG11, PSG2, PSG7, PTPN1, R3HCC1L, RAB17, RAB27A, RAD51B, RAD54B, RANBP1, RAPGEF1, RBP4, RGS14, RIMS2, RNF40, ROCK2, RPL7, RRP12, RUSF1,
RXFP3, SARDH, SAYSD1, SCAI, SCN10A, SCN11A, SF3B4, SH2B3, SH3BP4, SLC1A2, SLC1A5, SLC26A6, SLC2A11, SLC30A3, SLC43A1, SLC6A1, SLC7A2, SLC7A4, SLC8A1, SMIM14, SNTB1, SP4, SPINT3, SPRY4, SRCAP,
ST3GAL2, STAR, STRADA, STRN4, SUPT5H, SUPT6H, SUPT7L, SYNPO2L, SYT13, TAS2R1, TAS2R13, TAS2R16, TCAP, TF, TFIP11, THRB, THSD4, TIAM2, TLL1, TLR3, TMPRSS6, TNFSF11, TNNT3, TNR, TP53I11,
TPP2, TRADD, TRAF3IP2, TRDN, TRIL, TRIM26, TRPV5, TSPAN2, TTLL5, TYMP, UBA6, UBE2L3, UBR5, USP9X, VPS13A, WDR62, XCR1, ZFAND3, ZFC3H1, ZFTA, ZNF205-AS1, ZNF318, ZNF395, ZNF778, ZNF839

Down-regulated or lower (300):
AAAS AASDHPPT ACAP1 ACHE ACP1 ACTR1B ADAM20 ADAMTSL3 ADCYAP1R1 ALKBH4 AP4E1 APBB1 ARFIP2 ASF1A ASNSD1 ATG16L1 ATP6V0D1 B3GNT4 BCL2L10 BHLHE41 BRD8 BTNL3 C12orf43 CADM4 CAMKMT
CAPZB CASKIN2 CASR CCNT1 CDK13 CDK16 CDK2AP1 CDK5RAP2 CDKN2A CDR2L CELSR3 CEP76 CHRNE CKAP5 CLDN16 CMTR1 CORO7 CPLANE2 CRYGC CSNK1G3 CT55 CTNNBL1 CTSW DCAF8 DCTN5
DDA1 DGUOK DHCR24 DHCR7 DKKL1 DNM1 DNM2 DOCK5 DOLPP1 DOP1A DUT DYRK1A EDC4 EEF1AKMT2 EEF1G EFCAB6 ELAVL2 ELK1 ELP6 EMID1 ERGIC3 EXD3 EXTL3 EYA3 FHL2
FIS1 FSCN3 FSTL1 FTH1P5 FXN GAB1 GAR1 GCLM GCM1 GHSR GLCE GNAO1 GNL3LP1 GPATCH3 GPBP1L1 GSK3B GSTT4 H2AC4 H3-4 H3C7 HABP4 HAND2-AS1 HAP1 HCG4 HDGF
HERC3 HMGB1 HRAS HS3ST3B1 HSD17B3 HTR5A HYDIN IFI30 IGHG1 IKZF4 IL21R IL36RN IST1 KCNA4 KCNN1 KDM4D KIF5B KIF5C KIR2DL2 KIR2DS1 KLF15 KPTN KRR1 KRT3 LFNG
LHX5 LIMK1 LIN7C LINC00312 LINC00328 LOC441601 LOC646934 LSS LTA LTC4S MAGED1 MAGEF1 MAGI1 MAP3K12 MAPRE3 ME3 MED27 MED31 MED8 METTL18 MGAT5 MNT MRM1 MRPL19 MRPS15
MTCH2 MTNR1B MTOR MVD MVK MXRA5 MYO1B MYO7A NCF2 NCLN NDUFAF5 NKTR NME1 NOX5 NPC1L1 NPHS1 NRF1 NRIP2 NSD1 NT5M NTM NUBPL NXT2 OLAH OR1F2P
ORC2 P2RY10 PANK4 PCNP PCYT1A PDE10A PGAM2 PHACTR4 PIAS3 PIGO PIM2 PINK1 PKD2L2 PMEPA1 POLDIP3 POLG POLR1HASP POLR2L POLR3F POU4F2 POU4F3 POU5F1B PPARG PPP1R2C PPP2R1A
PPT2 PRDM5 PREB PRKACG PSD4 PSMD11 PTGES2 PTPRF PTTG3P R3HDM1 RABIF RASAL2 RASSF8 RBBP9 RBFA RBM15B RDH8 REEP2 REM1 RETSAT RHBG RNF185 RNF2 RPL12 RPL13A
RPL23A RPL23AP53 RPL27 RPL30 RPL32 RPL8 RPLP1 RPN1 RPN2 RPS13 RPS15A RPS24 RPS27A RUNX2 S1PR2 SCAF11 SELPLG SEMA4G SEMA6C SETD2 SF3A3 SH2D4A SLC12A8 SLC16A5 SLC19A1
SLC25A38 SLC33A1 SLC49A3 SLC5A5 SLC61A1 SLC67A2 SLC9A7 SMAD9 SMG5 SP140L SPINT2 SRC SSB ST3GAL4 STK25 SYDE1 TARBP2 TBX19 TBXAS1 TCF25 TEDAR THTPA TIMM10B TLX1 TMEM222
TMEM238L TMPRSS2 TNP1 TOP1 TP53TG5 TPI1 TRAPPC4 TRAV8-3 TRGV5 TRPM3 TTTY2 UBE3B UBE4A UBL4A USP49 USP5 VPS4A WDR11 WIPI2 ZMAT4 ZNF142 ZNF174 ZNF391 ZNF41 ZNF528

Set: DAPK1 knockdown 96h HA1E
